Gene list: Single-Step High-Dose Selection Scheme GSE137290 5
Species: Homo sapiens
Database: Enrichr library RNAseq Automatic GEO Signatures Human
Study: GSE137290
Set type: genes differentially expressed between conditions of a GEO RNA-seq study

Up-regulated or higher (250):
CCDC91, PRSS12, EFNB1, RWDD2B, CPSF3, LACTB2, RETSAT, DDX60, PLEKHG3, CEACAM5, PRELID3B, DUS4L, BCAS1, PRR13, IFIT1, RASGRP3, GOLM1, CCZ1, H2AC6, FABP1, PCED1B, HBEGF, TRIM31, APOL6, NDRG1,
MT-ND4, SMIM10L2A, IRF1, AKTIP, GBP3, MGAT2, SLC16A4, BACE1, SEPHS2, DNAJB9, IFRD1, SNTB1, DTX3L, RERG, MAP4K3, TAP1, PNPLA8, EIF2S2, EDF1, FADD, CAV2, STEAP2, KCND2, ARRDC4, LAMP3,
DHRS2, PSPH, NEDD4, LYRM1, ISG15, CHST9, CLIP1, RHOBTB3, ETS1, UBE2L6, BMF, ANXA3, KRT7, IRF9, IFI16, ISCU, RP11-61L23.2, NMNAT2, TRIM16, SH2D2A, ID1, MOCOS, SNX19, GARS1, GBP1,
STOM, CYP3A5, SEMA3E, ANXA1, TRIM22, SQOR, PREB, TXNIP, BCL3, ERN1, AARS1, HEPH, GTPBP2, PRSS23, GFPT1, PARP9, MYOF, RHOC, CLMP, CLTRN, ZHX2, HKDC1, NTN4, ESRP1, CDH1,
INAVA, GBP2, HSPA13, RDH10, TAF1D, RAC1, PITPNC1, SLC38A9, COQ5, TES, ZNF75D, TFF1, CCND2, PHLDB2, PCK2, KSR1, TACC2, FAM86B1, UBLCP1, MBNL2, G0S2, PREPL, MT-ND2, CTH, CCPG1,
AMIGO2, HBP1, PXDC1, PKIB, TXNRD1, YPEL5, ACE2, IFIT3, LPGAT1, TCEA1, FGF2, AKR1C3, ZC4H2, SLC35F6, CEACAM6, ELL2, R3HDM2, RAB38, MT-ND3, MAP1LC3B, MX1, NLRC5, ERAP2, PVR, EFNB2,
POLD4, HERPUD1, DDIT3, IL20RB, MYO15B, ROCK2, DEPTOR, ABLIM3, TAX1BP1, SMOX, FXYD3, TUFT1, IGFBP1, MUC5AC, CD47, IFT57, IL31RA, SLFN5, MTRNR2L8, RAB27B, KRT80, PSMB8, EIF4EP2, SLC15A1, LHFPL2,
PTGS2, FLNB, TAX1BP3, OAS2, CXXC5, C11orf98, LGALS3, TMC5, DEPP1, GDA, PSAT1, SNHG32, BHLHE41, CALCOCO2, USP25, WARS1, SLC6A9, PLEC, DNTTIP1, POLR3C, PARP14, MUC20, SERPINB1, COL17A1, LPIN2,
ATF6, SARS1, TM4SF18, TM4SF20, PCDH1, GCNT3, OASL, CPEB4, CES2, METTL23, H1-0, NBR1, TP53, SYTL5, IFT38, HMBS, VWA5A, TMEM45B, PTPRH, CLDN1, PSMB9, UPP1, LBH, ALDH1A3, GPCPD1,
CDH17, SCRN1, C5, ARHGEF2, CHMP1B, PRR15L, SESN2, CTSC, RAB6A, PPL, B2M, SYTL2, QPCT, CPPED1, DDX60L, MIA2, DNAH5, ARHGAP29, SPINK1, MMP7, HPGD, SAMD9, RHOF, TRIB3, TAP2

Down-regulated or lower (250):
ACSL4, ACTG1, ADAM23, ADGRG6, ADIPOR2, ADPGK, AGR3, AHR, ALDOC, AMMECR1L, ARHGEF3, ARL4A, ARL6IP6, ARMC9, ARNT2, ATAD5, ATP1B1, ATP5MC3, B3GNT6, BARX2, BMP4, BRI3BP, BRIP1, C2CD4A, C2orf72,
CALU, CASP2, CBX1, CBX5, CCDC88A, CD276, CD55, CDC25A, CDCA7, CDK6, CELF2, CHAF1A, CHSY1, CLDN2, CMTM4, CMTM6, CNOT9, COL12A1, COLGALT2, CP, CPSF6, CRIP1, CWC22, CXCL8, CYP51A1,
DBF4, DGAT2, DHCR24, DHCR7, DKK1, DNAJA1, DNAJB1, DTL, DTX2, EGR1, ELOVL5, EMP2, ENC1, ETS2, EYA3, F3, FAM168B, FAM53C, FANCA, FASN, FGFR2, FGFR4, FUBP1, GALNT3, GALNT4,
GATA6, GCNT1, GINS3, GLUL, GNAI1, GPC1, GPC4, GPRC5B, HACD3, HAT1, HDAC4, HDLBP, HEXIM1, HIPK2, HMGCR, HMGCS1, HNF1B, HS6ST1, HSPA8, HSPE1, HSPH1, IDI1, IGF1R, IGFBP2, IMP4,
ING5, INSIG1, ITGA6, ITGB8, ITM2C, ITPRID2, JADE2, JMJD6, KCNN4, KIRREL1, KLF6, KLHL23, KPNA2, LARGE2, LCK, LDLR, LHFPL3, LIG1, LIPG, LPCAT1, LPIN1, LRRK1, LSAMP, LSS, MAP3K2,
MARCHF7, MCM10, MCM3, MCM5, MCM6, MEPCE, MGAT5, MLEC, MOB1A, MSMO1, MSN, MTCL1, MVD, MVK, MYADM, MYC, NAB1, NBEAL2, NEBL, NEDD9, NES, NFATC1, NFE2L2, NKRF, NR4A1,
NRP2, ORC1, ORC6, OSBPL10, OSMR, PARM1, PASK, PCNA, PCSK9, PDIA4, PFKFB2, PHF3, PHLDA1, PIK3R1, PLA2G3, PLEKHB2, PLEKHG4B, PLOD2, PLXND1, PMEPA1, POLD1, POLE, POLR2D, POM121, POM121C,
PPP1R15B, PPRC1, PRDX1, PSMD1, PTGER2, PTMA, PTPRB, PYGL, QSOX1, RAB11A, RAPH1, RASL10B, RBBP7, RBM12, RBM14, RBM25, RBMX, RCN2, REPS2, RIF1, RNF43, RRM2, SAP130, SATB1, SCAMP2,
SCD, SCGB3A2, SCN2A, SEMA5A, SERPINA1, SF1, SF3A3, SF3B1, SFPQ, SH3PXD2B, SLC12A2, SLC16A3, SLC26A9, SLC6A6, SMARCA1, SMG5, SMPD4, SOX2, SPATS2, SQLE, ST14, STXBP6, SUCNR1, TAGLN2, TFRC,
TGFBR2, TGOLN2, THBS1, TICRR, TNFRSF11A, TNFRSF19, TNFRSF21, TRAK1, TSC22D1, TUBB, TUBB4B, TXLNA, UGGT1, UGT1A6, UHRF1, UNG, USP37, UTRN, WDR33, WDR75, WDR76, WSB1, XRCC2, YLPM1, ZNF142
